# FOXP1

Organism: Homo sapiens
Source: Harmonizome dataset LINCS L1000 CMAP CRISPR Knockout Consensus Signatures
Set type: gene perturbation
Association: gene-gene associations by differential expression of gene A following perturbation of gene B
Measurement: gene expression by L1000 assay

forkhead box P1. This gene belongs to subfamily P of the forkhead box (FOX) transcription factor family. Forkhead box transcription factors play important roles in the regulation of tissue- and cell type-specific gene transcription during both development and adulthood. Forkhead box P1 protein contains both DNA-binding- and protein-protein binding-domains. This gene may act as a tumor suppressor as it is lost in several tumor types and maps to a chromosomal region (3p14.1) reported to contain a tumor suppressor gene(s). Alternative splicing results in multiple transcript variants encoding different isoforms. [provided by RefSeq, Jul 2008] (NCBI Entrez Gene Database, 27086)

Increased expression (248):
SLC38A1, MAGEA3, DHRS2, BEX1, ANK2, GNAS, HSPB8, TSPYL5, GSTA1, ADGRL2, SYNM, ROBO1, GAB2, PHACTR2, KRT6A, STC2, BRD4, NIBAN1, FABP4, GATM, SOX11, PEG3, DLK1, FGG, ANKRD10,
TPBG, MEIS2, DSG3, DDR2, HMGCS1, KRT13, TMEM135, PLAGL1, SQLE, FZD6, WWC3, MMP2, PCDH17, ABAT, SPRY1, RGS5, PBX1, PLCB1, KTN1, KRT14, DNAJB6, PDZD2, HSPA4L, SLIT2, KCNK3,
AKR1C3, LRP12, MACF1, ITM2A, MAF, COL15A1, ZNF395, KRT17, AKR1B10, SENP6, NPTN, CPE, SLC39A14, PKP1, PLPP3, GPC3, PENK, TRIB3, TRIO, DSC2, CLGN, KRT16, ADAM10, BTBD3, SMARCC2,
TMEM45A, DLG1, SMAD7, MAGEA4, NIT1, TTN, ABLIM1, ABL1, ZMIZ1, PEG10, SOBP, TGFBR3, TENT5A, CREB1, AKR1C2, SPRR1B, SPTBN1, CHD7, INPP4B, STAM, ARG2, RNPS1, KRT15, HACD1, HDGFL3,
AGAP1, DZIP1, HACD3, CUX1, GAREM1, MAN2A1, PRAME, MAPK6, ITPR1, SCARB2, RTN4, CANX, EGLN1, BMP2, GLS, FHL1, PLIN2, S100P, BAZ2B, JMJD6, TMCC1, TCERG1, KANK2, SERPINB2, NCOA3,
SLC35G2, CA12, PAM, MAGEA12, TNFRSF21, TASOR2, LRRFIP1, KDM3A, DDX3X, SPRR3, PLAGL2, PCOLCE2, PANK3, SPRR2B, CHI3L2, LMAN1, RHOBTB3, GPATCH8, KLF5, MYO10, PTGER4, TENM3, HMGN3, ZNF281, SERPINB3,
MLLT11, THSD7A, GRK5, PIGB, YES1, SNX7, PRNP, ANXA3, ADIPOR2, TNS1, IGF2R, SHOX2, STK26, DNAJA3, RBCK1, FYN, AHCYL1, TSPAN7, DOCK9, SFRP1, FNDC3B, REV3L, TPSAB1, ELP1, ELF4,
PTP4A3, COL4A5, SPRY2, INPP5A, PLXDC1, ANKRD11, SLC24A3, TCF4, ALDH1A1, ADAMTS5, NNT, DKK2, SERPINB4, TLE4, IGSF1, PDE10A, CAPN6, ANKRD12, MYC, SLC2A1, EMP1, LY6D, ARAP1, CREB3L2, SOS2,
CNN3, GSPT2, TGM2, JMJD1C, GOLGA8A, TCF12, MN1, STAT6, PCNA, GPR88, ASAP1, LRP8, TENM1, SLC25A24, BPTF, DMPK, PLOD2, LSS, CHD9, IQGAP1, CD34, NCOA2, KLF7, MEX3C, HMGCS2,
STX4, FGA, EIF4G1, ANXA4, USP47, MAPK1, BLTP2, KIF5B, MFAP4, AKR1C1, IL1R2, SLC7A8, GABRE, PCDH9, CRKL, SDCBP, ACKR3, MS4A3, HERC2, ARMCX1, INPPL1, WNK1, TTC28

Decreased expression (250):
RAI14, IGFBP2, NNMT, THBS1, CXCL14, SCGB2A1, SKIC8, DCXR, EIF5A, JPT1, HPRT1, PRPF4, EPCAM, SLC1A1, TUBB2A, RGS10, IFITM1, NQO2, TSPAN1, ISG15, SERPINB9, GPX1, DIPK1A, VAMP8, PHLDA2,
RBM3, THY1, NVL, COPS7A, JCHAIN, ASRGL1, HSD17B8, BPHL, IRF7, RPL36, MDK, EIF3I, OXA1L, LEFTY1, BAMBI, CRIP1, TPM2, SAT1, SDC1, NPRL2, TMEM14B, RPP40, CD52, MT1E, ESR1,
CRYM, GPX4, EEF1A2, APOBEC3B, BIRC5, COL10A1, TFPI2, IL2RG, IFI6, CLDN3, RPS4Y1, HMGB3, POLE3, CRIP2, RAMP1, SMAGP, ENO2, SLC44A4, IL7R, CAMK2N1, CETN2, CCNB1, GSTZ1, RXYLT1, TMEM160,
ECI2, EIF4EBP1, CCDC85B, BNIP3L, NLRP2, ZNF593, SERPINB6, SCNN1A, TCIM, LYRM4, SURF1, CHST15, CDC42, ERP29, ELF3, CDH1, SLC39A8, IMPDH2, MRPS18B, LSM2, TADA2A, GRB14, PSME1, SPON1, ACP5,
LST1, MCUR1, GMDS, RAB25, HLA-DQA1, MARCKSL1, ALDH5A1, TXNDC9, AHCY, IFITM2, ABHD11, BBLN, NME1, C4BPA, AQP9, ACTA2, LSM5, FST, SFRP4, INHBA, C1QTNF3, IFIT1, GNPTAB, MFAP3L, STYXL1,
SIVA1, HLA-DOB, RAB20, CDCA4, MAL, TRAPPC2L, PLAAT3, RPL14, SERPINF1, AKR1A1, SELL, PLAAT4, BSPRY, SIGIRR, PLK1, MRPS16, SRPRB, RABEPK, SLC5A6, HSD11B1, RUBCNL, IGSF6, DALRD3, PSMB4, CBR3,
EIF4E2, LIG1, ESRP1, NAA10, MT1G, DNASE1L3, CDCA3, H1-10, EDF1, SLC15A2, CD2, HMGA1, ATP5MC2, ATP8B1, ECM1, MT1HL1, NEDD9, GUK1, TNC, NAT1, PXMP2, SEL1L3, SCO2, LAGE3, PAMR1,
RER1, OGDHL, AKR7A2, RNASE6, CD48, TAF10, TOR3A, COX7A2L, ELOVL6, AREG, DPH5, CTNNAL1, CLDN7, METRN, C1orf54, PHB2, RPS5, MLF1, ENO1, CXCR4, AP1S1, CASP10, ZNHIT1, YWHAE, PLGRKT,
PTPRCAP, PMPCA, RSL1D1, SNHG32, MMD, RGS4, ANXA6, EIF3F, SLC31A1, BUD23, CXCL12, HOXB6, RPL29, APEX1, CLDN4, PIMREG, SLC25A6, GBA3, NARF, RPS14P3, ARPC4, PSMC3, PFDN5, MT1F, RGCC,
RAB4A, NANS, HDHD3, EPB41L4B, RHOC, VCAN, EPRS1, APOC2, WNT2, SIRT5, ERGIC3, ZW10, MRPL57, RPL10, VAPB, LTB, CASP1, DHDDS, PTTG1, GCAT, RAB31, MLX, ITGBL1, GPRC5A, NPIPB3

Link: https://ncbi.nlm.nih.gov/gene/27086
